Set: Tolvaptan
Species: Homo sapiens
Database: Enrichr library LINCS L1000 Chem Pert Consensus Sigs
Set type: genes differentially expressed after treatment with a drug or compound
Resource: https://maayanlab.cloud/sigcom-lincs/#/Download

Up-regulated or higher (248):
DTX4, HSPA2, AUTS2, LPAR1, REEP1, CUX1, RRP15, ST6GALNAC5, FAM168B, EPHB2, PLEKHM1, WASF1, SEMA3C, TNFRSF21, OLFM4, PLCB4, TAF1A, COL6A1, TSEN2, RBM26, C1QA, PTPN13, SH3YL1, DEGS1, CD320,
ZC3HAV1, ADAR, ASS1, ZWINT, BCHE, NRIP1, LGALS3BP, HOXA10, IARS2, TNS1, PPARG, LPL, FAM13B, ITGB1BP1, HSPA1A, HSPA9, MBOAT7, FAM120A, CREBBP, NUSAP1, WASHC4, DDR2, PDZD2, KIF20A, P3H2,
SYBU, RTN1, CNBP, FLRT3, NFATC3, ADGRE5, OXA1L, ARHGEF4, CD44, LAMB1, MMP2, TRAF5, HMGCS2, ZNF395, CTSV, IKZF1, COL4A1, S100P, EXPH5, MCM3, LY6E, TYMS, ZIC1, TCN1, CALML5,
NNMT, C2CD5, GNG12, STIMATE, SEMA6A, SRD5A1, TRIO, CD53, RETREG1, NELL2, TTC39A, SLIT2, MCM10, KIF23, PLCB3, BCAR3, IL11RA, ZNF586, GABRE, GRIA2, DNA2, PROCR, ANKRD11, RGS5, FKBP14,
ITPRID2, RET, PBK, JPT2, CA12, DTL, ME1, TLR4, HMGB1, GATA6, GNAS, ADCY9, AOPEP, NXN, HOXB2, SMC1A, HBB, MGLL, RAD23A, AQP3, MATN2, IPO9, NTRK2, MT1M, MSH6,
ITSN1, DNAJA3, SLCO4A1, EPHA3, PPP2R5E, NEFH, CEACAM5, HMOX1, BID, GAREM1, SLC35E2B, ZNF423, NAA16, FANCI, KCNK3, PTGIS, DCLK1, MAP7, MAGEA4, MCM5, SUB1, TACC2, ARNT2, CDC25A, MCM2,
MEIS2, GALNT2, SOX11, MICU2, SLC7A8, RTN2, KRT20, NDRG4, HNRNPA1, GAL, CXCL14, CCDC86, L1CAM, DSC3, ZKSCAN7, TRIM29, SRP72, GBP1, FZD2, SHB, FABP4, MTRR, TENT4A, FLNC, TMEM243,
PRDX2, PCLAF, MFAP4, LIMA1, SLC30A1, RAB8A, HOXC6, TGFB2, RBM34, CAMSAP2, ANK2, ELOVL4, ACSL1, HOXC10, KLK5, IDH3A, CPS1, MTHFD1, DDX3X, SDHA, CD36, PXDN, DKC1, PRUNE2, MAGEA3,
TLE4, POLE2, TOP2A, TUBGCP3, SLC35F2, SPOCK2, ITM2C, LAP3, MSLN, RAD51AP1, PHACTR2, VCAM1, RPIA, HOXB6, KRT2, EXT1, MTCL1, MAB21L2, PUF60, AHNAK2, IGF1, NVL, PCNA, TMEM255A, SCUBE2,
PTPRZ1, FOXF1, IFRD2, KRT16, MN1, FOXM1, BRD4, NEFM, PLEKHA5, GOLM1, SLPI, MAGEA6, HNRNPH3, PIK3C2B, OTULINL, DACH1, MCM6, EPYC, PLAAT3, CLIC5, MEOX2, CLPX, SLC2A5

Down-regulated or lower (243):
ACSS3 ACTA2 ADAM9 AFP AGR2 AGT AHSG AK4 ALB ALCAM ALDH1A1 AMBP ANXA1 APOA1 APOA2 APOC1 APOC2 APOH AREG ARHGAP26 ATF3 ATP6V1D BACE2 BBIP1 BCL2A1
BEX4 BIRC3 C4BPA CADM1 CAMK2N1 CAST CCL20 CCN1 CCNG2 CD200 CD52 CDKN1A CES1 CHP1 CLCA4 CLDN7 CLDN8 CLEC2B CLEC2D CNN1 COCH COG7 COL15A1 COL18A1 CPE
CREM CRIP1 CST3 CSTA CSTB CTNNB1 CTSH CXCL2 CXCL3 CXCL5 CXCL8 CYB5A DCXR DDIT4 DDX3Y DEFB1 DENND2D DHRS2 DIDO1 DRC9 DUSP8 EGR2 EIF1AY EIF5A ELOVL2
EPCAM EPHX1 EPS8 ETHE1 EVL EYA2 FGA FGB FGF13 FGFR4 FGG FKBP1B FOLR1 GABRP GALC GAS1 GK GLA GLUL GMDS GPNMB GREB1 GSTA1 GSTO1 GSTZ1
GYPC HAT1 HDAC9 HNMT HOPX HPRT1 HSD11B1 ICAM3 IDO1 IFI6 IGFBP1 IGFBP2 IGFBP5 ITIH2 ITM2A ITPR1 KCNJ2 KDM3A KDM5D KIF5C KLHL2 KLRK1 KRT19 KYNU LBH
LCK LGALS1 LGALS3 LITAF LMBRD1 LY75 LY96 LYN MAFF MAL MAN1A1 MARCKS MEF2C METRN MGP MICAL2 MKNK2 MMP12 MMP7 MS4A1 MSMO1 MT1E MYBL1 MYLK NARF
NDRG1 NEDD9 NEU1 NPC2 NR4A1 NRN1 OPHN1 PAK1 PARM1 PCTP PDE8B PECR PEG10 PEG3 PGAM1 PHACTR1 PHLDA2 PIGF PIPOX PITPNC1 PKIG PLCB1 POLD4 PPP2R3C PRKCH
PROM1 PTGS2 RARRES1 RASGRP3 RBM47 REL RELB RHOC RIPOR2 RNASE1 RNF128 RRAGA RRAGD RRAS RRAS2 RRS1 RUBCNL SAT1 SATB2 SCD SDC4 SERPINA3 SERPINA5 SERPINB1 SERPINB2
SERPINB6 SERPINF1 SERPINI1 SINHCAF SKAP2 SLC15A2 SLC17A5 SLC1A1 SLC2A3 SLC67A1 SLC6A14 SLC75A1 SPP1 SSR3 ST3GAL5 STC1 STEAP1 STX8 STXBP2 SWAP70 TARBP1 TCEAL9 TCIM TCL1A TESC
TF TFPI TM4SF1 TMC5 TNFAIP3 TOX3 TPM4 TPST2 TSC22D1 TSPAN31 TSPAN5 TSPAN7 TSPAN8 TUBA1A TUBB2A UCHL1 VAV3 WIF1
